LJP006 PC3 24H-mitoxantrone-0.12
Homo sapiens, Enrichr library LINCS L1000 Chem Pert

Set type: genes differentially expressed after treatment with a drug or compound
Resource: https://clue.io/

Up-regulated or higher (41):
- AGTR1 (angiotensin II receptor type 1)
- AQP3 (aquaporin 3 (Gill blood group))
- ASPN (asporin)
- BAMBI (BMP and activin membrane bound inhibitor)
- C1orf54 (chromosome 1 open reading frame 54)
- CAPN1 (calpain 1)
- COL1A1 (collagen type I alpha 1 chain)
- CPB1 (carboxypeptidase B1)
- CREM (cAMP responsive element modulator)
- CXCL1 (C-X-C motif chemokine ligand 1)
- CXCL2 (C-X-C motif chemokine ligand 2)
- CXCL8 (C-X-C motif chemokine ligand 8)
- DKK3 (dickkopf Wnt signaling pathway inhibitor 3)
- DNAJC12 (DnaJ heat shock protein family (Hsp40) member C12)
- EEF1A2 (eukaryotic translation elongation factor 1 alpha 2)
- EIF5A (eukaryotic translation initiation factor 5A)
- FBLN1 (fibulin 1)
- FIS1 (fission, mitochondrial 1)
- FKBP11 (FKBP prolyl isomerase 11)
- FTH1 (ferritin heavy chain 1)
- GALNT12 (polypeptide N-acetylgalactosaminyltransferase 12)
- HELLS (helicase, lymphoid specific)
- IFI27 (interferon alpha inducible protein 27)
- IRF9 (interferon regulatory factor 9)
- LGALS3BP (galectin 3 binding protein)
- MDK (midkine)
- PLAGL1 (PLAG1 like zinc finger 1)
- PMAIP1 (phorbol-12-myristate-13-acetate-induced protein 1)
- PPP1R3C (protein phosphatase 1 regulatory subunit 3C)
- PTGS2 (prostaglandin-endoperoxide synthase 2)
- PTN (pleiotrophin)
- RARRES2 (retinoic acid receptor responder 2)
- RBP1 (retinol binding protein 1)
- RGCC (regulator of cell cycle)
- SERPINA1 (serpin family A member 1)
- SOX11 (SRY-box transcription factor 11)
- SPOCK2 (SPARC (osteonectin), cwcv and kazal like domains proteoglycan 2)
- THBS2 (thrombospondin 2)
- TSPAN1 (tetraspanin 1)
- WFDC2 (WAP four-disulfide core domain 2)
- XIST (X inactive specific transcript)

Down-regulated or lower (19):
AKT3, BLTP2, CBR3, CCNG2, CENPF, CHN1, DSP, ENC1, FN1, KIF14, KIF20A, NBPF10, NFIB, NOTCH2, PLK1, PLS3, PSRC1, RPS11, SMYD2
